Recover Permitted Βrapko Establishing GSE130910 1
Mus musculus, Enrichr library RNAseq Automatic GEO Signatures Mouse

Study: GSE130910
Set type: genes differentially expressed between conditions of a GEO RNA-seq study

Up-regulated or higher (250):
Rhox8, Gm8797, Mterf3, Lpin1, Pip4k2b, Nop2, H4c16, Eogt, Rasgef1b, Gm15590, Mef2c, Tmsb15b1, Vat1l, Pcdh17, Dtna, Rab4a, Kcna6, Stmn2, Gm8355, Col10a1, Dlk1, Mdga2, Slc60a2c, GM21967, Nnt,
Katnbl1, Mmgt1, Pdp1, Greb1, Pygb, Prps2, Mylk4, Rtkn, Rpsa-ps10, Ndrg2, Garin5a, Qtman, Vps33b, Pcyox1l, Scfd2, Clcn7, Sox6, Wdr31, Dnaaf2, Fzd4, Cela1, Col12a1, Wdpcp, Ppy, Mmp16,
Scand1, C8b, Serf1, Folr1, Zfp641, Crlf1, Sgip1, Ace2, Bend4, Pcdhgb7, Ltbp1, Olfml2a, Kcnk3, 6030458C11Rik, Ghrl, Mturn, Entpd4, St3gal6, Gm12258, Ufsp1, Zfyve26, Cadm4, Cd93, Bach2, Eef1a2,
Gng2, L1cam, Mgat4b, Myo1f, Lfng, Zfp46, Plekhb1, Fbln1, Ccpg1, Cep70, Gm15427, Chsy1, Csgalnact2, Galnt2, Tmtc1, Paqr9, Mapk4, Rab8b, Pyy, Zfp319, Pcdhga8, Col14a1, Dock1, Adgrg1, Edc3,
Farp1, Ablim2, Slc46a1, Rnf168, Ccdc39, Noct, Snx5, Add2, Pcmtd1, Ttll1, Irak3, Kat2b, Eva1b, Rbp4, Il15ra, Klhdc8b, Emcn, Cpne4, Nptx1, Thy1, Fos, Plekhb2, Gm6483, Entpd4b, Zfp143,
Abcb6, Ccdc92, GM28048, Mnmip1, Dmd, Smarca1, Zfp467, Cd300lg, Cryba1, Mgp, Lins1, Nynrin, Lrrk2, Tmem179, Ern1, Klf11, Bmp3, Akr1c14, Gm3636, Dhx35, Plvap, Fars2, LTO1, Gm28911, Frmd6,
Cpa2, Rabl2, Evpl, Epas1, Cdr1, Gm12918, Apobec1, Spon2, Cactin, Parp3, Coil, Ogg1, Rcbtb2, Stradb, Tbccd1, Rpf2, Lancl2, St8sia3, Pik3cd, Clybl, Nme7, Msrb2, Rcsd1, Gulp1, Senp2,
Elapor1, Prph, Rnf186, Akr1c19, Pgf, Shc4, Plekhm1, Gm9794, Slc25a24, Usp27x, Rgs5, Slc4a4, Gla, Pik3ap1, Endod1, Ppp1r26, Pappa2, GM42742, Rapgef3, Nalcn, Ache, Sorbs1, Irf5, Atp6-ps, Abi3,
Rnf121, Vstm4, Sema3c, Jpt2, Pcp4, Dbpht2, Mapk15, Gm15501, Dock11, Cfh, Mmrn2, Pak1, Mest, Kiz, 5830417I10Rik, Ppl, Abraxas2, Nrxn2, Ehbp1, Piezo2, Sema4a, Npy, Zbed6, Sertad1, Heyl,
Zfp146, Zfp729b, Abcf3, Aldh1a3, Crispld2, Nsg1, Dkk2, Adcy3, Dtwd1, Hoxb4, Snapc1, Sst, Mthfs, Gdpgp1, Cd164l2, Nck2, Hip1, Olfm1, Rasgef1a, Sstr3, Akap6, Ppargc1a, Cbx7, Bri3bp, Erdr1x

Down-regulated or lower (250):
Lrrfip1, Brpf1, Dok3, Clk2, Dph1, Klhl32, Srgn, Tor1aip1, Pno1, Klhl15, Dapp1, Dcn, Hacd1, Hapln1, Aurka, Cops5, Uchl3, Gm4034, Gm9800, Trib3, Comt, Msln, Npr1, 4930529C04Rik, Agbl3,
Nusap1, Angptl6, Alpk3, Ankrd44, Cenpf, Get1, Tmem70, Mettl3, Slx1b, Slc26a6, Hmox1, Sbk1, Fam177a2, Zfp1007, Slc39a2, Pgm2, Tmem87a, Stk17b, Clu, Slc11a2, Serpinb9, Rorb, Ctcfl, Zbtb17, Mc1r,
Matcap1, Zbed6, Paip1, Galnt14, Sag, Rpl12, Adm2, Cnnm1, Ddit4, Zfp266, Anapc10, Tfrc, Ncapg2, Lrp4, Ythdf2, Oaz3, Chml, Ahdc1, Ndufb4, Heg1, Vps37b, Wtap, H2-Q6, Lmbrd1, Ndor1,
Klkb1, Matn2, Calb1, Gm10123, Ccdc116, Nmd3, Il1rn, Anxa1, Ccr5, Thumpd3, Prpf3, Galnt17, Nfia, Ptger4, Fhl3, Igfbp3, Acss3, Hdhd5, Neu1, Atf7ip, Thada, Polr3g, Cenpe, Mettl21a, Nol4l,
Mtx3, Cldn19, Pam16, Ttc14, Htra3, Gnat1, Ppp1r16b, Katnip, Lef1, Lrrc8a, RP24-560O24.2, Riox2, Cmtm3, Ccnd3, Serinc5, Pax8, Morc3, Ripk1, Nox4, Bst2, Acaa2, Lad1, Ears2, Ccdc163, Tnc,
Slc25a10, Npffr1, Ssh2, Trappc6a, Slc2a1, Syt11, Chpt1, Hltf, Sec61a1, Trim2, Fkbp14, Fras1, Cd44, Pfkfb3, Kalrn, Zbtb38, Mgst1, Bbln, Fgd1, Itgb6, Mif, Slitrk2, Fancc, Reg2, Med17,
Gm16867, Rps12l1, Gad1, Igf2bp2, Arl5c, Btbd2, Mns1, Map3k1, Phkg2, Fn3krp, Pisd-ps1, Exoc8, Th, Plce1, Tacc1, RP23-296K6.1, Dock8, GM17711, Spp1, Plau, Ckap2l, Fanci, Ferry3, Pak2, Cxcl2,
Pgap6, Agap2, Brca2, G2e3, Lcn2, Pisd-ps2, Fam162a, Ube2c, Cd68, Samtor, Zfp639, Gm2026, D17H6S53E, Zng1, Stox2, Itpr2, Mfap2, Rhobtb3, Grip1, Cap1, 2310022A10Rik, Man2c1, Cd53, Hbb-bs, Pdpn,
Iqcb1, Gnpnat1, Ccl6, Tmem170, Gm11225, Samd8, Tnfaip6, Actr5, Sack1g, Gnaz, Fhad1, Tmem151b, Prl8a1, Gpnmb, Ccl3, Trf, Nfkbil1, Dpysl2, Tbata, Obox3, Cib2, Cox6a2, Gm10273, Acot8, Rrp12,
Rad9b, Phkg1, Gm19087, Rabgap1, Grk5, Gm6808, Prune2, Vcam1, Cask, Foxp2, Pdgfra, Tm7sf2, E030030I06Rik, Gm12792, Plin2, Gm9443, Bmp2k, Ogfrl1, Eif2ak2, Flrt1, Gm18959, Rpl17-ps8, Tmf1, Bhlhe40, Cryl1
